Organism: Homo sapiens
Source: Enrichr library LINCS L1000 Chem Pert
Set type: genes differentially expressed after treatment with a drug or compound
Resource: https://clue.io/

Up-regulated or higher (117):
- MRPL24 (mitochondrial ribosomal protein L24)
- IGHM (immunoglobulin heavy constant mu)
- RNF34 (ring finger protein 34)
- UBE2C (ubiquitin conjugating enzyme E2 C)
- OTOF (otoferlin)
- EP300 (EP300 lysine acetyltransferase)
- CEP76 (centrosomal protein 76)
- RBFOX1 (RNA binding fox-1 homolog 1)
- BTF3P11 (basic transcription factor 3 pseudogene 11)
- PMPCA (peptidase, mitochondrial processing subunit alpha)
- NMT1 (N-myristoyltransferase 1)
- UBQLN2 (ubiquilin 2)
- DAP (death associated protein)
- NPBWR2 (neuropeptides B and W receptor 2)
- PNLIPRP2 (pancreatic lipase related protein 2 (gene/pseudogene))
- MTHFD2 (methylenetetrahydrofolate dehydrogenase (NADP+ dependent) 2, methenyltetrahydrofolate cyclohydrolase)
- HSP90B1 (heat shock protein 90 beta family member 1)
- BCKDK (branched chain keto acid dehydrogenase kinase)
- CLEC16A (C-type lectin domain containing 16A)
- POLD4 (DNA polymerase delta 4, accessory subunit)
- AKAP8L (A-kinase anchoring protein 8 like)
- EPS8 (EGFR pathway substrate 8, signaling adaptor)
- PMP22 (peripheral myelin protein 22)
- ATP8B2 (ATPase phospholipid transporting 8B2)
- LHX1 (LIM homeobox 1)
- NFIB (nuclear factor I B)
- GPR22 (G protein-coupled receptor 22)
- PTPRJ (protein tyrosine phosphatase receptor type J)
- CFH (complement factor H)
- NR0B2 (nuclear receptor subfamily 0 group B member 2)
- WASHC3 (WASH complex subunit 3)
- AP2S1 (adaptor related protein complex 2 subunit sigma 1)
- PHGDH (phosphoglycerate dehydrogenase)
- TBC1D1 (TBC1 domain family member 1)
- SYNGR3 (synaptogyrin 3)
- FOXC2 (forkhead box C2)
- AASS (aminoadipate-semialdehyde synthase)
- ST3GAL6 (ST3 beta-galactoside alpha-2,3-sialyltransferase 6)
- RBM15B (RNA binding motif protein 15B)
- CPD (carboxypeptidase D)
- RAD50 (RAD50 double strand break repair protein)
- APOE (apolipoprotein E)
- DTL (denticleless E3 ubiquitin protein ligase adapter)
- GRID2 (glutamate ionotropic receptor delta type subunit 2)
- ALDH3A2 (aldehyde dehydrogenase 3 family member A2)
- MELK (maternal embryonic leucine zipper kinase)
- BCL6 (BCL6 transcription repressor)
- AURKA (aurora kinase A)
- TRIM13 (tripartite motif containing 13)
- ERLIN1 (ER lipid raft associated 1)
- NREP (neuronal regeneration related protein)
- DCUN1D4 (defective in cullin neddylation 1 domain containing 4)
- DTNB (dystrobrevin beta)
- PPP2R2D (protein phosphatase 2 regulatory subunit Bdelta)
- CCL25 (C-C motif chemokine ligand 25)
- BCL10 (BCL10 immune signaling adaptor)
- ITGB3 (integrin subunit beta 3)
- DICER1 (dicer 1, ribonuclease III)
- CDH3 (cadherin 3)
- EHD1 (EH domain containing 1)
- CNTN1 (contactin 1)
- NR2F6 (nuclear receptor subfamily 2 group F member 6)
- SLC27A3 (solute carrier family 27 member 3)
- MBNL1 (muscleblind like splicing regulator 1)
- SLC35A1 (solute carrier family 35 member A1)
- VWA7 (von Willebrand factor A domain containing 7)
- MAT2A (methionine adenosyltransferase 2A)
- DCTN5 (dynactin subunit 5)
- ZNF586 (zinc finger protein 586)
- C5 (complement C5)
- DSG2 (desmoglein 2)
- PTK2B (protein tyrosine kinase 2 beta)
- APEH (acylaminoacyl-peptide hydrolase)
- PDE4A (phosphodiesterase 4A)
- CTF1 (cardiotrophin 1)
- HEMK1 (HemK methyltransferase 1, mitochondrial release factors N(5)-glutamine)
- HDAC6 (histone deacetylase 6)
- CASP1 (caspase 1)
- MLNR (motilin receptor)
- NR3C1 (nuclear receptor subfamily 3 group C member 1)
- ZNF10 (zinc finger protein 10)
- FABP5 (fatty acid binding protein 5)
- CA4 (carbonic anhydrase 4)
- KDM4C (lysine demethylase 4C)
- LAP3 (leucine aminopeptidase 3)
- RGS9 (regulator of G protein signaling 9)
- REG1CP (regenerating family member 1 gamma, pseudogene)
- TAF4 (TATA-box binding protein associated factor 4)
- AP1S1 (adaptor related protein complex 1 subunit sigma 1)
- HNF4G (hepatocyte nuclear factor 4 gamma)
- CDHR1 (cadherin related family member 1)
- PPAN (peter pan homolog)
- DMAC2 (distal membrane arm assembly component 2)
- NRG1 (neuregulin 1)
- LOC100499177
- ATG4B (autophagy related 4B cysteine peptidase)
- CCDC144A (coiled-coil domain containing 144A)
- OR10H2 (olfactory receptor family 10 subfamily H member 2)
- XK (X-linked Kx blood group antigen, Kell and VPS13A binding protein)
- HSPH1 (heat shock protein family H (Hsp110) member 1)
- ADH5 (alcohol dehydrogenase 5 (class III), chi polypeptide)
- ADCYAP1 (adenylate cyclase activating polypeptide 1)
- BSPRY (B-box and SPRY domain containing)
- AMT (aminomethyltransferase)
- COL11A2 (collagen type XI alpha 2 chain)
- ASRGL1 (asparaginase and isoaspartyl peptidase 1)
- ERG (ETS transcription factor ERG)
- EED (embryonic ectoderm development)
- FBXO9 (F-box protein 9)
- PCDH7 (protocadherin 7)
- INVS (inversin)
- C6orf62 (chromosome 6 open reading frame 62)
- RETREG2 (reticulophagy regulator family member 2)
- AP1S2 (adaptor related protein complex 1 subunit sigma 2)
- WASHC4 (WASH complex subunit 4)
- NR0B1 (nuclear receptor subfamily 0 group B member 1)
- NPAS1 (neuronal PAS domain protein 1)

Down-regulated or lower (39):
TXNL4B, FMO2, EVA1B, TP53BP1, FCGBP, CSPG4, SLF2, SPAG7, FXYD6, CLDN11, RTN2, CENPM, DLK2, ODAD2, EGFR, DDX3X, BNIP3L, LYRM1, CTAG2, EHMT1, BBS4, RECK, RAC2, ARL1, MAPKAPK2,
CTAGE11P, FFAR2, GNAS, NUS1P3, PSMD9, PLA2G15, CHD8, AUP1, LPGAT1, PPP2R5D, NR1H2, ARID5B, TSKU, HEATR1

Gene list: CPC006 HA1E 6H-ct-200783-10.0
